Gene set: BRD-K44344720
Species: Homo sapiens
Database: Harmonizome dataset LINCS L1000 CMAP Chemical Perturbation Consensus Signatures
Set type: small molecule perturbation
Association: gene-small molecule associations by differential expression of gene following small molecule perturbation
Measurement: gene expression by L1000 assay

Increased expression (203):
GAA, CEP250, PARVB, FKBP10, AQP6, NUP62, TMEM74B, FMO2, SNED1, MAP3K4, FGD1, ITGB5, GTF2H4, TMEM109, SSRP1, GTF3C5, SCAMP3, PTPN6, TNFRSF1B, AQP5, AKT1, MAP3K5, LEPR, FOXI1, SYT13,
SCARB1, FCN3, SRPX, CHST3, METTL13, LALBA, ZHX3, TCOF1, YLPM1, RUFY1, PNPLA6, ABCB4, DLX6, PORCN, CCT6A, PCGF2, CSN2, MUC1, BGN, CSNK2B, PEX6, EPS8L2, NSD1, SLC67A1, DISC1,
POTEKP, ULK4, CLK2, GPC1, SMARCA4, DUS2, SMG6, ANKMY1, GOLM1, SKIC2, MAP3K9, ENG, EXTL1, PTPN18, ARPC1B, RAMP2, NISCH, CD151, LTBP2, MDC1, COPS7B, TRIP6, EFNB3, RRBP1, HSP90B2P,
FEZ1, IL3, PTDSS1, CACNG5, SENP3, AGBL5, CBX1, AP2B1, SUPT16H, GBF1, EPB41L2, PSME3, SEC14L1, PRSS50, WDR4, CCND3, GALNT10, ATP1A1, COASY, BABAM2, EIF3B, SGSM2, DCPS, ZNF629, LMNA,
NYNRIN, PTPRU, SOX10, AMHR2, EXOSC7, AATF, LGALS13, ARAF, NECTIN2, STK25, DMBT1, PIAS3, POLA2, IQCE, BLVRA, ABCC3, DNAJC17, MYO10, CCDC22, PPM1G, ARHGEF5, GAPDHS, ABCF3, CAD, CC2D1A,
VOPP1, TP53I3, MDN1, MPRIP, VWF, CACNG4, MOGS, SYT17, CBS, DRC11, CTDNEP1, CD226, PAK4, SEMA4F, LIG3, TP53BP1, MRPL28, PARP1, KRT15, TEX261, SH3BGRL3, ADCY1, CSNK2A1, MUC5B, TTC19,
EXT1, NPM3, IRX5, CIZ1, TBC1D16, GPR143, LINC03124, EPOR, LAMB2, RHOG, USP22, AZGP1, WWP2, SART1, DDB2, CHRM4, TSSK1B, MFGE8, PLOD3, SF3B4, PRB3, SOX13, CELSR2, ZMYM3, EDC4,
NCOR2, RABGGTA, TUBG1, KISS1, ST3GAL4, SPTBN2, MLANA, MAP3K6, SIPA1, IGSF3, JAG2, C8B, EIF4G1, AP2A2, NAT10, PHF10, TRIP10, HLA-DRB6, HK1, CHD3, LRFN4, SLC38A7, ARFGAP2, EHMT2, PYGB,
WNT3, TRPM1, CLDN9

Decreased expression (228):
ANKRD49, UBE3C, ZNF430, RPL9, ZNF345, RPS24, RETN, COX7B, ISCA1, UQCRH, ITGB3BP, ATG12, PTGDR2, MAPKAPK5-AS1, PNRC1, CTSV, UBA52, UQCR11, SOD2, RPL27A, MTUS2, SNX3, RPS15A, ZNF140, RPS23,
UFD1, SCAI, MTRF1, RPS7, GRM3, RPS18, RPL27, PIN4, RLIG1, MYT1L, MORF4L2, ZNF770, ATP5MG, CRBN, HILPDA, ISCU, NDUFA1, IFT20, NDUFB3, BMP2K, MPO, TZMP1, NSUN3, NDUFB2, PRDM4,
IL1RAPL1, AP3S1, ERP44, TRAF6, USP15, AKTIP, TRIM23, RASGRP2, ZNF85, ZNF571, CEP104, CYP27B1, LDAF1, RABEPK, GAD2, TRMT2B, RPSA, CDADC1, ATP5MJ, CYP20A1, RPS21, HP1BP3, ASNSD1, STXBP6, CCL20,
RPL22, COX6A1, ALKBH1, CCR4, DNAJB9, RPS14, MTERF1, ATP6V1G1, RPL23A, GIT2, RAB20, AOC4P, RPL21, NDUFB8, CLN5, CHMP5, PPIA, SNRPD2, ICAM1, YPEL5, XPNPEP3, RBM48, GPR65, SLC44A1, CXCL10,
RGS2, RIOK2, LPAR2, NQO2, FANCI, NUFIP1, UBE2B, RPS10, TMEM38B, SEC14L5, LIAS, WASHC3, GABARAPL2, ENOX1, BTBD8, TNFAIP3, TSPAN15, COQ10B, DPY19L2P2, LSM3, ZNF224, CCDC15, ZMYM5, EIF2D, SLC28A3,
LINS1, UQCRQ, FAM32A, LINC00115, ABHD17B, ATP6V1E1, RHEBP1, CGRRF1, GREM1, WNT8B, UNC5B, SREK1IP1, BCL11B, RIC8B, RABGAP1L, P2RX1, ZNF189, PDPN, LGALS8, SPRING1, NAT1, COX7A2L, PRG2, PHYHIP, ADPRM,
PCGF3, RNF13, MGAT4C, CEP135, RPL23AP7, EAF2, EPM2A, RCAN3, NDUFA6, TNFAIP6, SEC61A2, SNAP29, COX4I1, LY6H, CACNA2D3, COX5B, RPL7A, MPHOSPH8, ZCCHC10, IL1B, EPS15L1, P2RY14, NACA, ZNF804A, ZBTB1,
RBX1, PGLYRP1, ADAMDEC1, CD28, CERT1, MAPK10, RPL26, ZNF423, KLHL26, CACYBP, AJAP1, SMURF2, RPL32, SLC25A17, TMA7, GPBP1L1, DCK, TMEM144, CREG1, CDKL3, NDUFAB1, PDZD8, FAM162A, CEP162, OSER1,
POLR2C, STARD13, ASB7, ZNF484, GATA6, PDCL, DNAJA2, SC5D, THAP1, ANXA3, ZBTB25, ABHD18, TTC1, CEP295, MANBA, SEC61G, DYRK3, FNTA, DNAJC9, NXT2, FYB1, CRADD, PLAAT2, CHIC2, BIRC2,
PDS5B, NCAPG, ZNF506
